fulvestrant-523
Homo sapiens, Harmonizome dataset CMAP Signatures of Differentially Expressed Genes for Small Molecules

Set type: small molecule perturbation
Association: gene-small molecule associations by differential expression of gene following small molecule perturbation
Measurement: gene expression by microarray

Increased expression (96):
- CFAP70 (cilia and flagella associated protein 70)
- NUP214 (nucleoporin 214)
- A4GNT (alpha-1,4-N-acetylglucosaminyltransferase)
- CD82 (CD82 molecule)
- ZNF576 (zinc finger protein 576)
- NDUFA3 (NADH:ubiquinone oxidoreductase subunit A3)
- SCARB2 (scavenger receptor class B member 2)
- MYL3 (myosin light chain 3)
- BRAF (B-Raf proto-oncogene, serine/threonine kinase)
- SLC7A8 (solute carrier family 7 member 8)
- HNF1B (HNF1 homeobox B)
- AAMDC (adipogenesis associated Mth938 domain containing)
- BIN1 (bridging integrator 1)
- ACSL6 (acyl-CoA synthetase long chain family member 6)
- ODAD2 (outer dynein arm docking complex subunit 2)
- GLRA2 (glycine receptor alpha 2)
- MACROH2A2 (macroH2A.2 histone)
- AGTR2 (angiotensin II receptor type 2)
- RPS16 (ribosomal protein S16)
- LENEP (lens epithelial protein)
- SSX3 (SSX family member 3)
- DHRS9 (dehydrogenase/reductase 9)
- CRYAB (crystallin alpha B)
- LSM14B (LSM family member 14B)
- MED18 (mediator complex subunit 18)
- VWA1 (von Willebrand factor A domain containing 1)
- CCZ1B (CCZ1B vacuolar protein trafficking and biogenesis associated)
- RUNDC3A (RUN domain containing 3A)
- SP110 (SP110 nuclear body protein)
- FOXO1 (forkhead box O1)
- UTY (ubiquitously transcribed tetratricopeptide repeat containing, Y-linked)
- HTT (huntingtin)
- SAT1 (spermidine/spermine N1-acetyltransferase 1)
- NDRG2 (NDRG family member 2)
- KIR2DL3 (killer cell immunoglobulin like receptor, two Ig domains and long cytoplasmic tail 3)
- MINK1 (misshapen like kinase 1)
- AEN (apoptosis enhancing nuclease)
- PPIL2 (peptidylprolyl isomerase like 2)
- ASIP (agouti signaling protein)
- ST6GAL1 (ST6 beta-galactoside alpha-2,6-sialyltransferase 1)
- HTR4 (5-hydroxytryptamine receptor 4)
- AKIP1 (A-kinase interacting protein 1)
- CAMK1G (calcium/calmodulin dependent protein kinase IG)
- ATP6V1G2 (ATPase H+ transporting V1 subunit G2)
- ELAVL4 (ELAV like RNA binding protein 4)
- GUCY1A1 (guanylate cyclase 1 soluble subunit alpha 1)
- KIR3DL1 (killer cell immunoglobulin like receptor, three Ig domains and long cytoplasmic tail 1)
- SMPD2 (sphingomyelin phosphodiesterase 2)
- PIGV (phosphatidylinositol glycan anchor biosynthesis class V)
- YIPF4 (Yip1 domain family member 4)
- CLEC1A (C-type lectin domain family 1 member A)
- CASR (calcium sensing receptor)
- ARHGEF6 (Rac/Cdc42 guanine nucleotide exchange factor 6)
- FAM107A (family with sequence similarity 107 member A)
- TUBA3C (tubulin alpha 3c)
- RHOH (ras homolog family member H)
- MVK (mevalonate kinase)
- SLC11A1 (solute carrier family 11 member 1)
- CNMD (chondromodulin)
- GNRH2 (gonadotropin releasing hormone 2)
- FXYD7 (FXYD domain containing ion transport regulator 7)
- EPS8L3 (EPS8 signaling adaptor L3)
- TSC22D3 (TSC22 domain family member 3)
- KCNJ10 (potassium inwardly rectifying channel subfamily J member 10)
- PTGDS (prostaglandin D2 synthase)
- ADAM22 (ADAM metallopeptidase domain 22)
- CYLC1 (cylicin 1)
- GMPPB (GDP-mannose pyrophosphorylase B)
- CHRNA3 (cholinergic receptor nicotinic alpha 3 subunit)
- AGMAT (agmatinase (putative))
- TMEM53 (transmembrane protein 53)
- COPG2IT1 (COPG2 imprinted transcript 1)
- TMF1 (TATA element modulatory factor 1)
- PCOLCE (procollagen C-endopeptidase enhancer)
- EXPH5 (exophilin 5)
- FUT6 (fucosyltransferase 6)
- TMEM242 (transmembrane protein 242)
- EML2 (EMAP like 2)
- OLFM1 (olfactomedin 1)
- GLS (glutaminase)
- CTTN (cortactin)
- S100A4 (S100 calcium binding protein A4)
- FECH (ferrochelatase)
- MADCAM1 (mucosal vascular addressin cell adhesion molecule 1)
- L1CAM (L1 cell adhesion molecule)
- KIFAP3 (kinesin associated protein 3)
- SMAD3 (SMAD family member 3)
- DISC1 (DISC1 scaffold protein)
- BMAL1 (basic helix-loop-helix ARNT like 1)
- ARRB2 (arrestin beta 2)
- MYT1 (myelin transcription factor 1)
- C6 (complement C6)
- DPY19L1 (dpy-19 like C-mannosyltransferase 1)
- ATG12 (autophagy related 12)
- FRAS1 (Fraser extracellular matrix complex subunit 1)
- MT1HL1 (metallothionein 1H like 1)

Decreased expression (100):
ACYP1, ADGRE5, AIDA, ALPK1, AP4M1, ARHGEF17, B3GNT3, BBOF1, BCL7B, BIN3, CA11, CHEK2, CLDN15, COA7, CTF1, CUL9, DCP1A, DENND1B, DENND4B, DGCR11, DHX38, DHX8, DMXL1, DPH2, DUSP2,
E4F1, EDC4, EFNA3, EGR3, ENTPD5, EPS8, EPX, ERCC4, FIP1L1, FJX1, FSD1, FYCO1, GAB2, GABRP, GMIP, GSTCD, HIRA, HIRIP3, IFNA14, IL17RA, IL7R, ITGA5, JMJD4, JOSD1, KBTBD4,
KLK8, LMTK1, LONP1, LUC7L, LUZP4, MALL, MINDY3, MLXIPL, MTARC1, NMNAT2, NPY1R, NRGN, NUP93, PARM1, PAX9, PCOTH, PCSK7, PFAS, PFKFB3, PLEKHA6, POMGNT1, POP1, PRKCE, PSME3IP1, PUS7L,
RDH5, RECQL4, RLIG1, S100A2, SLC10A3, SLC30A1, SLC37A1, SPG7, SPTBN2, SULT1B1, SUZ12P1, TIGAR, TNFRSF21, TOE1, TP53BP1, TRAF2, URB2, USP20, USP39, WDR18, WDR44, ZBED1, ZBTB10, ZDHHC13, ZNF668
